Organism: Homo sapiens
Source: Harmonizome dataset Tahoe Therapeutics Tahoe 100M Perturbation Atlas
Set type: drug perturbation
Association: gene-drug perturbation associations by differential expression of gene following drug perturbation
Measurement: gene expression by RNA-seq

Increased expression (100):
EGFR, MT2A, MCL1, HSP90B1, UBC, FTH1, LAMA4, GBE1, LAMC2, GOLGB1, MKI67, FRY, TBC1D22A, ITGB1, CES1, TMTC2, BLZF1, OSMR, TOP1, RABGEF1, PITPNC1, ELL2, ITGA2, PYGL, CYP24A1,
AKAP9, DDX17, ZBTB20, PDE4D, APLP2, BNIP3L, UBR1, NGLY1, ZNF638, DSCAM, ANKRD12, CSNK1A1, GRAMD1B, ITPR2, ATP11A, SENP5, NPC1, SETX, SHANK2, VCL, SEC24D, TNFAIP8, DYNC1H1, CANX, WDR26,
LRBA, DOCK5, RAB1A, RALGAPA2, COPA, RTN4, PLAUR, SYAP1, SPRED2, FBXW7, SIPA1L1, RAD51B, STAT1, TRIP12, RNF149, MYO1E, CTNND1, SEC31A, MON2, PTGS2, SEPTIN2, MCTP1, GOLGA4, UBE2D3, TRAPPC9,
ATXN1, XRRA1, DSPP, ANKHD1, TTC3, GPATCH2L, HM13, DNAJC3, VMP1, PRELID2, SON, TMF1, VPS13B, LDHA, LGALS12, HDLBP, SCFD1, OGA, FAAH2, VEZT, ARPC2, NSUN6, ZNF292, LPCAT2, MYH9

Decreased expression (100):
- TMSB10 (thymosin beta 10)
- ERO1A (endoplasmic reticulum oxidoreductase 1 alpha)
- CEACAM6 (CEA cell adhesion molecule 6)
- TXNRD1 (thioredoxin reductase 1)
- CAV1 (caveolin 1)
- PTPRM (protein tyrosine phosphatase receptor type M)
- PTMA (prothymosin alpha)
- AKR1C1 (aldo-keto reductase family 1 member C1)
- ANXA2 (annexin A2)
- CEACAM5 (CEA cell adhesion molecule 5)
- ASPH (aspartate beta-hydroxylase)
- THSD4 (thrombospondin type 1 domain containing 4)
- SEMA4B (semaphorin 4B)
- KRT7 (keratin 7)
- SLC7A11 (solute carrier family 7 member 11)
- TPD52 (tumor protein D52)
- CCND1 (cyclin D1)
- IGFBP3 (insulin like growth factor binding protein 3)
- HERC4 (HECT and RLD domain containing E3 ubiquitin protein ligase 4)
- RNF213 (ring finger protein 213)
- LMO7 (LIM domain 7)
- FNDC3B (fibronectin type III domain containing 3B)
- MYOF (myoferlin)
- GPRC5A (G protein-coupled receptor class C group 5 member A)
- KCMF1 (potassium channel modulatory factor 1)
- VOPP1 (VOPP1 WW domain binding protein)
- LRP1B (LDL receptor related protein 1B)
- CAV2 (caveolin 2)
- NDRG1 (N-myc downstream regulated 1)
- RPL35A (ribosomal protein L35a)
- ACTG1 (actin gamma 1)
- RICTOR (RPTOR independent companion of MTOR complex 2)
- AHNAK (AHNAK nucleoprotein)
- KRT8 (keratin 8)
- KRT18 (keratin 18)
- SCEL (sciellin)
- RPL37A (ribosomal protein L37a)
- ANKRD10 (ankyrin repeat domain 10)
- PKM (pyruvate kinase M1/2)
- SCD (stearoyl-CoA desaturase)
- PHLDB2 (pleckstrin homology like domain family B member 2)
- H1-0 (H1.0 linker histone)
- FTL (ferritin light chain)
- DENND5B (DENN domain containing 5B)
- TBC1D8 (TBC1 domain family member 8)
- ATP1B1 (ATPase Na+/K+ transporting subunit beta 1)
- AP1S3 (adaptor related protein complex 1 subunit sigma 3)
- RPS3 (ribosomal protein S3)
- S100A10 (S100 calcium binding protein A10)
- NHS (NHS actin remodeling regulator)
- SMAD3 (SMAD family member 3)
- FLNB (filamin B)
- AHNAK2 (AHNAK nucleoprotein 2)
- PRKCA (protein kinase C alpha)
- TNS3 (tensin 3)
- RPS24 (ribosomal protein S24)
- RPLP1 (ribosomal protein lateral stalk subunit P1)
- BZW1 (basic leucine zipper and W2 domains 1)
- RAB27B (RAB27B, member RAS oncogene family)
- RNF145 (ring finger protein 145)
- LOC112694756 (uncharaterized LOC112694756)
- CST3 (cystatin C)
- NPAS2 (neuronal PAS domain protein 2)
- RAB10 (RAB10, member RAS oncogene family)
- CHML (CHM like Rab escort protein)
- PCED1B (PC-esterase domain containing 1B)
- RPS25 (ribosomal protein S25)
- UVRAG (UV radiation resistance associated)
- IGFBP5 (insulin like growth factor binding protein 5)
- KMT2E (lysine methyltransferase 2E (inactive))
- B2M (beta-2-microglobulin)
- GCLC (glutamate-cysteine ligase catalytic subunit)
- CD163L1 (CD163 molecule like 1)
- PARD3 (par-3 family cell polarity regulator)
- CLOCK (clock circadian regulator)
- HNRNPU (heterogeneous nuclear ribonucleoprotein U)
- ANKRD37 (ankyrin repeat domain 37)
- GULP1 (GULP PTB domain containing engulfment adaptor 1)
- KRT19 (keratin 19)
- MAML2 (mastermind like transcriptional coactivator 2)
- ATG14 (autophagy related 14)
- RPL19 (ribosomal protein L19)
- PGK1 (phosphoglycerate kinase 1)
- RPL34 (ribosomal protein L34)
- GNPDA1 (glucosamine-6-phosphate deaminase 1)
- BHLHE40 (basic helix-loop-helix family member e40)
- SLMAP (sarcolemma associated protein)
- LMNA (lamin A/C)
- STC2 (stanniocalcin 2)
- PPP2R2A (protein phosphatase 2 regulatory subunit Balpha)
- RPS14 (ribosomal protein S14)
- ACSL3 (acyl-CoA synthetase long chain family member 3)
- S100A6 (S100 calcium binding protein A6)
- SERPINE2 (serpin family E member 2)
- ABCC3 (ATP binding cassette subfamily C member 3)
- HBP1 (HMG-box transcription factor 1)
- RPL31 (ribosomal protein L31)
- MX1 (MX dynamin like GTPase 1)
- DSG2 (desmoglein 2)
- TPT1 (tumor protein, translationally-controlled 1)

Gene set: L-Eflornithine (monohydrochloride)_NCI-H1573
L-Eflornithine (monohydrochloride) perturbation in NCI-H1573 cell line (Tahoe Therapeutics)
